AS-77
Homo sapiens, Enrichr library LINCS L1000 Chem Pert Consensus Sigs

Set type: genes differentially expressed after treatment with a drug or compound
Resource: https://maayanlab.cloud/sigcom-lincs/#/Download

Up-regulated or higher (248):
CD53, RFTN1, GSTP1, REEP1, AOPEP, NR4A2, ARNT2, TXNDC9, TRAPPC3, BEX4, RECK, TSPAN8, CALCA, PSCA, FXYD5, PDLIM5, BDNF, IER2, ADGRG2, CRP, AMOTL2, PLSCR3, ELANE, S100A9, SLC14A1,
CX3CR1, INHBB, GPX3, CAV1, OBSL1, MAL, EIF1AY, LUM, STOML2, CTSG, HAMP, ABCC3, SUCLG2, JMJD6, AURKB, CD55, BAMBI, GNAI2, NEFH, CEACAM1, LTF, CSF2, ANXA6, SELENOW, S100A4,
GRHPR, GNG11, PIH1D1, MSR1, PSRC1, PCNA, SLC2A1, ARHGDIB, HSD17B11, CCNA1, CLIC5, FHOD3, CTNNAL1, CEACAM5, DEFB1, CEACAM8, HBEGF, TBC1D4, PLAC8, HSPB1, SLC43A3, TCIM, CORO1A, PRKCQ, ANXA3,
EPS8, SCEL, NSD2, RHOBTB3, COL4A3, LIMCH1, MRPS16, BPI, PTP4A3, COMP, MPRIP, MS4A3, FADS2, PLBD1, TM4SF1, SAMSN1, CLDN10, ACOT9, PLAUR, CLIC3, STEAP3, TLK2, HDGFL3, HAPLN1, PLK2,
ECM1, CASP3, WSB1, GNAQ, MUC16, PAX6, SQOR, PRKCA, RUNX1, PLAGL2, ENC1, KRT23, PUF60, KRT8, IL15, KCNK1, GBE1, LIF, TGFB1, HMGB3, APOBEC3B, GPI, QPCT, FSTL1, SGK1,
RHOA, RGS4, ABCC4, VANGL1, S100P, FN1, IGFBP1, TMC6, PPARG, SPARC, KHDRBS3, PRMT1, NDP, UCHL1, APOBEC3A, LAPTM4A, TMBIM1, SLC24A3, ZIC1, CLEC5A, CAPN2, SERPINB9, RGS2, S100A6, DPYSL3,
LASP1, AK1, HHEX, SST, SMAD6, DNAJA3, KRT20, PHACTR2, HES1, ITGAM, PLAAT3, GABRE, G0S2, BIN2, DTX4, ATXN7, ID3, PSAP, CEACAM7, DEFA4, S100A8, LOX, PLPP3, TNFRSF21, CDC42EP3,
VTCN1, ENO2, ALOX5AP, KCNE4, ST6GAL1, CD99, GALNT3, NAMPT, IGFBP4, PLOD2, CKB, PLAG1, HAS2, IGFBP5, SLC25A46, SERPINB6, SERPINE2, C9, CEACAM6, KLK6, DAPK1, RNASE3, HSD17B6, RALGDS, MRPS30,
PTX3, HPGD, ALOX5, TNIP1, S100A12, SHB, ITGB2, CLC, VAT1, BEX1, NHERF1, MNDA, ID1, ILK, PXDN, RAB5IF, FH, RASA1, SLC4A4, IRS2, SLC2A3, RIN2, HSPA1A, ANKRD10, PAEP,
SERPINB2, ORC1, EMP3, NEO1, KRT7, OXSR1, ATP1A1, RAP1A, RALA, FGG, ATP11B, KLK10, APOC1, HOPX, NINL, SRGN, NID2, PRKD3, APOA2, LMO2, NSFL1C, SNAP25, ADIPOR2

Down-regulated or lower (242):
ABAT, ABL1, ADAMDEC1, ADARB1, ADGRG6, ALAS2, ALDH1A3, ALDH5A1, ALOX15B, AMDHD2, AMMECR1, ANK3, ANPEP, APOD, APOLD1, ARG2, ARID5A, ARL6IP1, ARSA, AUTS2, BLNK, BPHL, C2CD2, CARMIL1, CCL21,
CD36, CD72, CDC20, CFD, CHN1, CHN2, CHRDL1, CHST15, CIAO3, CLCN7, CNDP2, CNR1, COBL, COG7, COL17A1, COL9A3, CORO1C, CPE, CRELD2, CTNNB1, CXCL12, CXCL14, CXCR4, CYB5A, DAXX,
DCUN1D4, DDIT4, DEPTOR, DMBT1, DNAJC12, DYNC1I1, EFHD2, EGFL6, EMP2, ENPP2, FABP6, FABP7, FBLN1, FEZ1, FHL1, FKBP11, FKBP5, FMO2, FOXO3, FOXO4, FRZB, GAS1, GK, GM2A, GNAS,
GPM6B, GPNMB, GRB7, GRN, GUCY1B1, GUSB, HMGN3, HOXA5, HOXC4, HOXC6, HPRT1, HSPA2, IFI27, IFI6, IFIT1, IGFBP2, IKBKE, IL17RB, IL27RA, IL6ST, IL7R, INPP4B, INPP5A, ISYNA1, ITGAE,
ITPR1, JCHAIN, JPT2, JUN, KCNJ16, KDM5A, KIAA0040, KIF5C, KLF4, KLHL24, KLRB1, KRR1, KRT14, KRT17, KRT5, KRT6A, KRT6B, LAMA3, LAMP3, LITAF, LSM5, MAD1L1, MAF, MAGEA12, MAGEA3,
MAGEA6, MAN1A1, MAP7, MFHAS1, MME, MMP1, MREG, MT1E, MT1H, MT1HL1, MT1X, MT2A, MTCL1, MUC2, MX1, MXRA5, MYH11, MYO1B, NBN, NETO2, NFKB1, NISCH, NPIPB3, NTRK2, NUPR1,
OAS2, OSBPL8, PAK1, PALLD, PDGFA, PDLIM1, PDZK1, PDZK1IP1, PEG10, PENK, PFKL, PHIP, PIGR, PIK3CA, PKP1, PLA2G4A, PLA2G7, PNMA8A, POSTN, PPP3CA, PRDX2, PRKCZ, PROM1, PRPF4, PTHLH,
PTN, R3HDM4, RAB21, RAB26, RAB40B, RAP1B, RARRES1, RCAN1, REG1A, REG3A, RELB, RFNG, RFX5, RNPS1, ROBO1, RPS6KA2, RRAGD, SASH1, SCPEP1, SEL1L3, SFRP1, SFTPA2, SFTPB, SFTPC, SGCE,
SIDT2, SKAP2, SLC25A14, SLC38A1, SLC6A8, SLIT3, SNAI2, SNCA, SNX10, SPATA2L, SPIB, SPON2, SRPX, ST14, ST3GAL5, STC1, STC2, STEAP1, STK32B, SUV39H1, SYNM, TAPBP, TBC1D31, TBX3, TCFL5,
TF, THBS2, TMT1A, TNC, TP63, TPBG, TPD52, TRIP13, TSC2, TSPAN13, TSPAN4, UBFD1, VDAC1, WDR91, WIF1, XBP1, ZNF721
